# CPC006 MCF7 24H-BRD-K10705233-40.0

Organism: Homo sapiens
Source: Enrichr library LINCS L1000 Chem Pert
Set type: genes differentially expressed after treatment with a drug or compound
Resource: https://clue.io/

Up-regulated or higher (28):
- ABCA1 (ATP binding cassette subfamily A member 1)
- ADAMTS8 (ADAM metallopeptidase with thrombospondin type 1 motif 8)
- ADH5 (alcohol dehydrogenase 5 (class III), chi polypeptide)
- AMDHD2 (amidohydrolase domain containing 2)
- ASRGL1 (asparaginase and isoaspartyl peptidase 1)
- BHLHE40 (basic helix-loop-helix family member e40)
- CAD (carbamoyl-phosphate synthetase 2, aspartate transcarbamylase, and dihydroorotase)
- CBLL1 (Cbl proto-oncogene like 1)
- CCR9 (C-C motif chemokine receptor 9)
- CDHR1 (cadherin related family member 1)
- CRB1 (crumbs cell polarity complex component 1)
- CYP2E1 (cytochrome P450 family 2 subfamily E member 1)
- DAPK1 (death associated protein kinase 1)
- DNAJB4 (DnaJ heat shock protein family (Hsp40) member B4)
- EGFR (epidermal growth factor receptor)
- ENDOU (endonuclease, poly(U) specific)
- ERLIN1 (ER lipid raft associated 1)
- FBLN1 (fibulin 1)
- FBXO9 (F-box protein 9)
- GRID2 (glutamate ionotropic receptor delta type subunit 2)
- ITFG2 (integrin alpha FG-GAP repeat containing 2)
- KIF15 (kinesin family member 15)
- KRT31 (keratin 31)
- LAX1 (lymphocyte transmembrane adaptor 1)
- PGM1 (phosphoglucomutase 1)
- PROS1 (protein S)
- SMC1A (structural maintenance of chromosomes 1A)
- SNCA (synuclein alpha)

Down-regulated or lower (26):
- AMD1 (adenosylmethionine decarboxylase 1)
- ASB8 (ankyrin repeat and SOCS box containing 8)
- ATP8B4 (ATPase phospholipid transporting 8B4 (putative))
- BCAR3 (BCAR3 adaptor protein, NSP family member)
- BCL6 (BCL6 transcription repressor)
- BTN3A1 (butyrophilin subfamily 3 member A1)
- CADM4 (cell adhesion molecule 4)
- CD47 (CD47 molecule)
- CD86 (CD86 molecule)
- CDC16 (cell division cycle 16)
- CNIH1 (cornichon family member 1)
- DKC1 (dyskerin pseudouridine synthase 1)
- DNAJC1 (DnaJ heat shock protein family (Hsp40) member C1)
- DPY19L2P2 (DPY19L2 pseudogene 2)
- EED (embryonic ectoderm development)
- ESRRA (estrogen related receptor alpha)
- FXYD3 (FXYD domain containing ion transport regulator 3)
- GABRG2 (gamma-aminobutyric acid type A receptor subunit gamma2)
- GPATCH3 (G-patch domain containing 3)
- GRK3 (G protein-coupled receptor kinase 3)
- GUCY1A2 (guanylate cyclase 1 soluble subunit alpha 2)
- NET1 (neuroepithelial cell transforming 1)
- OXCT1 (3-oxoacid CoA-transferase 1)
- STX4 (syntaxin 4)
- TIMM17B (translocase of inner mitochondrial membrane 17B)
- ZC2HC1C (zinc finger C2HC-type containing 1C)
